# SIGLEC15

Organism: Homo sapiens
Source: Harmonizome dataset LINCS L1000 CMAP CRISPR Knockout Consensus Signatures
Set type: gene perturbation
Association: gene-gene associations by differential expression of gene A following perturbation of gene B
Measurement: gene expression by L1000 assay

Increased expression (248):
SYNGR3, CLU, RPS4Y1, CDCA4, HMGB3, FASN, CD40, ATP8A1, ZBTB20, EPHB2, FGL2, PTK2, SIDT2, RNASE1, RTN1, SLC25A14, CDC20, QKI, CXCL9, DCXR, SLC37A4, CST3, MCM5, ARNT2, FGFR1,
AQP1, SFTPB, FAM13A, H2AX, KDM5D, CPA3, PCP4, CCNF, ERLIN2, IMPA2, GINS2, NEFH, ACOT7, DPYD, FANCL, TMEM106C, CLCA1, APLP2, CCL19, HSD11B1, TXNIP, PON2, ADGRA3, TGFBI, AKR7A2,
TRMT5, ACKR3, POLE2, EIF1AY, NMU, ALDH1A1, FOXM1, MCM6, CD36, PCK1, CADM1, FGFR3, DDHD2, ARMCX5, KIF1B, SLC27A2, GUCY1B1, MAGEA3, HMGB1, CHKB, SNX10, GCA, MYCL, HELLS, TMEM176B,
SFTPA2, CKS1B, CENPX, SEMA4C, FEN1, NOTCH2NLA, HMGN2, NETO2, CENPU, KCNJ2, CCL18, CLEC7A, DLGAP5, NUP85, DCLK1, TCIM, TNFSF13B, KIF20A, OLFM1, SUV39H1, COMMD8, EFNB2, HADHA, TARDBP, NBEA,
TK1, UGT2B17, IDO1, APOBEC3B, INSIG1, NCAPD3, NIPSNAP2, ID1, ZNF586, CD302, NLGN4X, PUF60, HMGB2, PIR, MLF1, CCR7, CEP15, MYO5C, RACGAP1, RBL2, PTPRN2, MAP7, ELOVL6, RPA3, KIF18B,
PBK, BIRC5, TSPAN13, DMXL2, FKBP1B, LRRC49, MS4A6A, TXNDC9, CPE, KCND3, LBR, PRDX4, CLGN, UBE4B, TENM1, PHTF2, CD4, TPSAB1, ARB2A, GNG10, KAT2B, GNAO1, FANCI, RAPGEF2, ELF2,
CLIC2, ZNF124, OGFOD3, DPT, ABCC4, AURKA, RALGAPA1, TMEM165, VRK1, CEP70, GLB1L2, CDC45, CLEC4A, TACC3, L1TD1, CSTF2T, FEZ1, PTPRD, PRC1, TRAPPC4, CETN2, MCM7, IFT74, NANOG, GPR37,
PDGFRL, TENT4A, CACNA2D2, SFTPC, ZNF226, KLRB1, ENO1, BRCA1, DEK, IDE, OIP5, MCTP1, ACP5, CFH, MCOLN1, CD320, ZSCAN18, MUC2, MTHFD1, KIF14, HOXD1, RBM3, RFC3, GTSE1, CCNA2,
REG3A, POLD3, GZMB, TRIP13, NCAPG, GGH, PRDX2, GNG11, USP48, HMBS, MPHOSPH9, DMD, HBB, FUCA1, RANBP1, CXCL10, LARS1, MCM2, CIT, MAGEA12, CEP170, MAD2L1, ALOX15B, HCRT, AURKB,
NPL, VDAC3, CHN2, G3BP1, MRTFB, S100A4, NOTCH2, ADAMDEC1, PSIP1, PCSK1, ACAA2, AQP9, CCNB2, HSD17B4, NOVA1, DCPS, CDKN3, TMEM47, RRM2, DNAJB14, MERTK, CRIP2, C6

Decreased expression (249):
CXCL8, ZDHHC6, SERPINB2, C3, IFI6, SLPI, KRT23, PI3, AMDHD2, IFIT1, IFI44L, MX1, S100P, PITX3, TACSTD2, IFI44, XIC, EIF2S3, SERPINA5, DKK1, CCL20, CEACAM1, GABRP, JMJD6, KRT17,
ISG20, CRABP2, PITX1, CASP2, NT5E, IFI27, KRT13, LGALS3BP, ABLIM1, LCN2, PLK2, ADM, CFB, CA12, KRT14, IGFBP5, IL1RN, TM4SF1, IFIT3, CLTB, H2AC6, SAT1, LUM, EMP1, MMP11,
ASS1, KLK10, CD74, AQP3, THBS2, S100A7, HSPA1A, RGCC, SERPINB5, HERC6, RND3, BHLHE41, MRPS16, SPRR3, PLAAT4, TRIM16, ECM1, PYCARD, CXCL1, KRT15, H2BC5, SAMD9, C1S, SERPINB1, PALLD,
GJA1, KRT19, PODXL, PEG3, CRYAB, STC2, PSCA, RHCG, CCN2, AKR1B10, GADD45A, OAS2, TMEM45A, KRT7, TRIM22, SERPINA3, PDZK1IP1, MUC5B, MVP, LTF, EYA2, DSP, EIF6, TGFA, MAFF,
SORBS2, IPO13, LOX, CSTA, SNHG32, MXRA7, F3, RBM34, GLOD4, GUCY2C, XAF1, TNFAIP3, DNAJA1, HACD1, IFITM3, KRT6A, COL6A3, SCPEP1, PRNP, ZNF281, PPP1R15A, ARHGEF3, UBE2L6, IKBKE, RGS10,
ISG15, OAS3, INAVA, HTRA1, FNDC3B, OAS1, MMP7, PAM, KRT5, RSAD2, TARBP1, PLAAT3, IFI16, AFP, PHF11, KRT16, RBMS1, STAT1, ENAH, HSPH1, EIF4A2, NFKBIA, AKAP12, SNAI2, PNMA2,
MRPL18, SCD5, S100A9, GPRC5A, IFITM2, ANTXR1, MYBPC1, DHRS2, NEU1, FGF9, MX2, PLAUR, STC1, CLCA2, PKD1P1, CEBPB, LAMB3, SSR3, ZMAT3, CDKN1A, DDX21, MALL, TNNC1, B4GALT1, SEMA3B,
KLF6, SLC6A14, RNF167, PMAIP1, EEIG1, HIGD2A, FN1, IFIH1, ARHGDIB, CRISP3, CST1, TPM4, RGS4, NPIPA1, BST2, SP100, S100A8, ADAM10, POLDIP2, CAPN3, IRF7, MSX1, ALDH1A3, PERP, HMOX1,
PRSS23, TGFBR2, CSTB, RAB29, CAMK2N1, DNAJB9, RPL36, LY96, EIF5A, TNFRSF12A, HLA-B, ITGA6, MYL1, TTC9, BAMBI, CDV3, MFAP5, LY6D, SLC2A5, TNFSF10, KLF2, ADAMTS5, MXRA5, FOSL2, SPRR1B,
FHL2, S100A14, ETHE1, NSA2, IFITM1, IFRD1, KLHL41, HSPB1, RAB25, PHLDA1, LHFPL2, KLK11, OLFML2A, CLDN7, GDF15, SOX9, GCNT3, TRIM29, FGG, PEG10, KRT6B, TFF2, ACTA1, ACTA2

Link: https://ncbi.nlm.nih.gov/gene/284266
